Organism: Homo sapiens
Source: Harmonizome dataset NIBR DRUG-seq U2OS MoA Box Gene Expression Profiles
Set type: drug perturbation
Association: gene-drug perturbation associations by differential expression of gene following drug perturbation
Measurement: gene expression by RNA-seq

Increased expression (2):
LGALS1 RPS16

Gene set: AB-25-NK66_10uM
Dose=10uM, Adh-1, N-cadherin Inhibitor targeting CDH2 (Novartis, 9916058)
Link: https://pubchem.ncbi.nlm.nih.gov/compound/9916058
